# Bimatoprost_CHP-212

Organism: Homo sapiens
Source: Harmonizome dataset Tahoe Therapeutics Tahoe 100M Perturbation Atlas
Set type: drug perturbation
Association: gene-drug perturbation associations by differential expression of gene following drug perturbation
Measurement: gene expression by RNA-seq

Bimatoprost perturbation in CHP-212 cell line (Tahoe Therapeutics)

Increased expression (100):
- FMN1 (formin 1)
- EXT1 (exostosin glycosyltransferase 1)
- VCL (vinculin)
- AKAP12 (A-kinase anchoring protein 12)
- FNDC3B (fibronectin type III domain containing 3B)
- NFAT5 (nuclear factor of activated T cells 5)
- PTPRD (protein tyrosine phosphatase receptor type D)
- LSAMP (limbic system associated membrane protein)
- DST (dystonin)
- PDE3A (phosphodiesterase 3A)
- PLAT (plasminogen activator, tissue type)
- LGR5 (leucine rich repeat containing G protein-coupled receptor 5)
- TLE4 (TLE family member 4, transcriptional corepressor)
- CEMIP (cell migration inducing hyaluronidase 1)
- TPST1 (tyrosylprotein sulfotransferase 1)
- ZSWIM6 (zinc finger SWIM-type containing 6)
- PLPP1 (phospholipid phosphatase 1)
- TRIO (trio Rho guanine nucleotide exchange factor)
- PSD3 (pleckstrin and Sec7 domain containing 3)
- HIVEP2 (HIVEP zinc finger 2)
- ANTXR1 (ANTXR cell adhesion molecule 1)
- LRFN5 (leucine rich repeat and fibronectin type III domain containing 5)
- UBR5 (ubiquitin protein ligase E3 component n-recognin 5)
- CTNNA1 (catenin alpha 1)
- MMAB (metabolism of cobalamin associated B)
- GLCCI1 (glucocorticoid induced 1)
- VMP1 (vacuole membrane protein 1)
- FAM13A (family with sequence similarity 13 member A)
- ARID5B (AT-rich interaction domain 5B)
- MAP3K1 (mitogen-activated protein kinase kinase kinase 1)
- PCBP3 (poly(rC) binding protein 3)
- PTPRK (protein tyrosine phosphatase receptor type K)
- AHR (aryl hydrocarbon receptor)
- ASCC3 (activating signal cointegrator 1 complex subunit 3)
- SMYD3 (SET and MYND domain containing 3)
- EEF1A1 (eukaryotic translation elongation factor 1 alpha 1)
- TENM4 (teneurin transmembrane protein 4)
- SLIT2 (slit guidance ligand 2)
- KLHL13 (kelch like family member 13)
- MYH9 (myosin heavy chain 9)
- PRKCA (protein kinase C alpha)
- RBMS1 (RNA binding motif single stranded interacting protein 1)
- SOS1 (SOS Ras/Rac guanine nucleotide exchange factor 1)
- PACS1 (phosphofurin acidic cluster sorting protein 1)
- RASSF8 (Ras association domain family member 8)
- ITPRID2 (ITPR interacting domain containing 2)
- COL4A2 (collagen type IV alpha 2 chain)
- FERMT2 (FERM domain containing kindlin 2)
- ADAMTS9 (ADAM metallopeptidase with thrombospondin type 1 motif 9)
- ADGRB3 (adhesion G protein-coupled receptor B3)
- ARHGAP9 (Rho GTPase activating protein 9)
- TCF12 (transcription factor 12)
- STAT3 (signal transducer and activator of transcription 3)
- NRIP1 (nuclear receptor interacting protein 1)
- MYO6 (myosin VI)
- DYNC1H1 (dynein cytoplasmic 1 heavy chain 1)
- PTPRE (protein tyrosine phosphatase receptor type E)
- FAM107B (family with sequence similarity 107 member B)
- KLF7 (KLF transcription factor 7)
- ST6GALNAC3 (ST6 N-acetylgalactosaminide alpha-2,6-sialyltransferase 3)
- GPBP1 (GC-rich promoter binding protein 1)
- GREM2 (gremlin 2, DAN family BMP antagonist)
- MYCN (MYCN proto-oncogene, bHLH transcription factor)
- SIK2 (salt inducible kinase 2)
- LPP (LIM domain containing preferred translocation partner in lipoma)
- ELL2 (elongation factor for RNA polymerase II 2)
- SPTBN1 (spectrin beta, non-erythrocytic 1)
- THSD4 (thrombospondin type 1 domain containing 4)
- EHBP1 (EH domain binding protein 1)
- AMOTL1 (angiomotin like 1)
- NPAS2 (neuronal PAS domain protein 2)
- BCAS3 (BCAS3 microtubule associated cell migration factor)
- FNDC3A (fibronectin type III domain containing 3A)
- TPM1 (tropomyosin 1)
- DNMBP (dynamin binding protein)
- MSI2 (musashi RNA binding protein 2)
- CTNNB1 (catenin beta 1)
- SLC2A3 (solute carrier family 2 member 3)
- SMURF2 (SMAD specific E3 ubiquitin protein ligase 2)
- ADGRL2 (adhesion G protein-coupled receptor L2)
- PPFIBP1 (PPFIB scaffold protein 1)
- SYNPO2 (synaptopodin 2)
- ADAMTS1 (ADAM metallopeptidase with thrombospondin type 1 motif 1)
- VPS13B (vacuolar protein sorting 13 homolog B)
- NBEA (neurobeachin)
- BAZ2B (bromodomain adjacent to zinc finger domain 2B)
- MAPK8 (mitogen-activated protein kinase 8)
- CNTN4 (contactin 4)
- TPR (translocated promoter region, nuclear basket protein)
- ITGA1 (integrin subunit alpha 1)
- CCNY (cyclin Y)
- COL4A5 (collagen type IV alpha 5 chain)
- CSNK1A1 (casein kinase 1 alpha 1)
- CAMSAP2 (calmodulin regulated spectrin associated protein family member 2)
- NAMPT (nicotinamide phosphoribosyltransferase)
- HSP90AB1 (heat shock protein 90 alpha family class B member 1)
- CDH10 (cadherin 10)
- IGF1R (insulin like growth factor 1 receptor)
- CHD9 (chromodomain helicase DNA binding protein 9)
- TAS2R14 (taste 2 receptor member 14)

Decreased expression (100):
DDX1 GAPDH IGF2 VIM RPS6 RPLP1 RPL23 RPL35A RPL19 ACTG1 TMSB10 PTMA RPS19 PKM RPL34 MAP1B NUCKS1 FTL COL1A1 HSP90AA1 LPIN1 TRIB2 RPS14 RPS24 POTEF
DPH6 RPS23 RPL38 NME2 DLC1 TPT1 S100A9 RPS25 S100A6 RPS11 GATA3 RPS27 RPL28 RPL37A RPL12 RPLP2 RPS16 RPS8 EIF1 RPL36 TOP2A RPS13 RPL32 RPS29 RPLP0
RPL9 GNAS KCNMA1 RPL31 IL1RAPL1 TOMM20 RPS5 RPL11 CBX3 LMNA TIMP2 RPL30 RPL8 NFIX RPS21 RPL18 EIF5B ATP5F1B HMGA1 LUC7L3 KPNB1 RPS15 COL6A1 RACK1 HSPA5
WSB1 CDH2 MTDH RPS10 WDR45B HNRNPH1 LGALS3BP ADNP ZFP36L1 SERF2 KCNQ5 MDK EPRS1 CENPE GOLGA4 CLASP2 RPL26 B2M HSP90B1 GLG1 NIPSNAP2 SCLT1 RTN4 BCAT1 NAP1L1
